BRD-M15413738
Homo sapiens, Harmonizome dataset LINCS L1000 CMAP Chemical Perturbation Consensus Signatures

Set type: small molecule perturbation
Association: gene-small molecule associations by differential expression of gene following small molecule perturbation
Measurement: gene expression by L1000 assay

Increased expression (13):
SPIB TBX2 RUNX3 SPTLC2 RBM34 TGS1 PAX5 RELB CDC25B ARFGAP3 IL10 SLC24A3 KMT2B

Decreased expression (12):
CASP10, IARS2, CD47, COQ8A, TICAM1, ETV1, GPRC5D, LSM4, KLHDC2, HSD17B8, B4GALT6, VPS13A
